# Ketoconazole-227 mg/kg in Corn Oil-Rat-Liver-1d

Organism: Rattus norvegicus
Source: Enrichr library DrugMatrix
Set type: genes differentially expressed in rat or human cells and tissues after a compound
Resource: https://ntp.niehs.nih.gov/drugmatrix/

Up-regulated or higher (310):
Aacs Abcb11 Abcb6 Acaa2 Acads Acly Acss2 Adh4 Adra1b Akr1a1 Akr7a3 Alad Aox1 Ap2m1 Apoa1 Apoe Araf Arg1 Asgr1 Asgr2 Atp5mc1 Atp5mc2 Atp5pb Atp5po Atp6v1c1
Atp6v1f Babam1 Bet1 Bex3 Bkgd Bola1 Bri3 Bsg Btf3 Bud31 Bzw1 C17h6orf62-ps1 C18h18orf32 C8b Calm2 Calm3 Canx Cavin3 Ccna2 Ccng1 Cd14 Cdca8 Cdk1 Cdkn2c Cdkn3
Cela1 Cenpt Ces1c CES5 Churc1 Cisd1 Cks2 Cldn3 Cnppd1 Comt Cops4 Cops9 Cox5a Cox7b Cpn1 Cr1l Creg1 Crym Ctsl Cuta Cxcl1 Cyb5a Cyp1a1 Cyp1a2 Cyp2a2
Cyp2c11 Cyp2c22 Cyp2c6 Cyp3a18 Cyp3a23-3a1 Cyp51 Dctpp1 Decr1 Dhrs1 Dhrs7 Dnajc3 Dnajc9 Dph3 Dram2 Ebp Eef1b2 Egfr Eif2s1 Eif2s2 Eif4ebp1 Emc3 Epcam Ephx1 Erlin1 Exosc4
Fabp1 Fabp7 Fads1 Fads2 Fam98a Fdft1 Fh Furin G0s2 Gadd45a Gars1 Gchfr Gclc Gclm Gda Gdi2 Ghdc Gnpnat1 Gsta2 Gstm1 Gsta3 Gstp1 Hacl1 Hadh Hikeshi Hmgb2
Hmgcr Hmgcs1 Hmgn1 Hmgn3 Hprt1 Hsd17b2 Hspb8 Hspe1 Idi1 Igfbp2 Immt Insyn1 Itpa Jtb Katnbl1 Khk Kifc1 Kmt2b Kti12 Lactb2 Lgals8 Lig1 Lrpprc Lrrc42 Lsm10
Lsr Lss Mbl1 Me1 Mgmt Mgst1 Mif Mpc1 Mrpl15 Mrpl17 Mrpl18 Mrpl53 Mrps14 Mrps35 Msmo1 Mvd Mvk Myd88 Naxe Ndufa5 Ndufb10 Ndufb5 Ndufb7 Ndufb8 Nfe2
Nme1 Nme2 Npm1 Nptxr Nqo1 Nr0b2 Nsa2 Nudt7 Nupr1 Odc1 Osgin1 P2rx2 P4hb Pabir1 Pbld1 Pdcd6ip Pdlim1 Perp Pfdn1 Pfdn5 Pgap6 Pgrmc1 Pklr Pmvk Polr2g
Pon1 Ppie Ppm1f Ppp1ca Prc1 Prdx2 Psat1 Psma2 Psma4 Psma5 Psma6 Psmb2 Psmb3 Psmb7 Psmc1 Psmc4 Psmd13 Psmd3 Psmd5 Psmd6 Psme1 Rab11a Rabep1 Rack1 Rai14
Ran Rbbp7 Rbis Rbm10 Rbm25l1 Rdh11 Retsat RGD1561181 RGD1564906 RGD1565157 Rheb Rnf139 Rpl10a Rpl18 Rpl21 Rpl32 Rpl39 Rpl6 Rps10 Rps15 Rps17 Rps19 Rps3a Rps5 Rps6
Rps8 Rpsa Sc5d Sec11a Selenbp1 Selenop Selenow Slc22a1 Slc22a7 Slc25a33 Slc2a1 Slc3a2 Slc40a1 Slc7a7 Smad5 Snrpel1 Sparc Spc24 Spc25 Spcs3 Sptbn1 Sqle Stmn1 Stmp1 Stradb
Stt3b Sub1 Sult1b1 SULT1C1 Tbce Timm17b Tmem205 Tmem218 Tmem254 Tmem97 Tmpo Tmt1a Tnf Tnfsf12 Tprg1l Tsku Ttc1 Tuba1b Tubb4b Txn1 Ube2b Ube2f Ubl4a Ugdh UGT1A6
Ugt2b15 Urah Uso1 Usp5 Vdac2 Vdac3 Vps29 Xylb Zfp36

Down-regulated or lower (290):
Popdc2, Copa, Wfdc2, Sypl1, Pnrc1, Itih4, Hspa5, Hadhb, Dnpep, Cp, Pacc1, Cebpa, Spp2, Apcs, Cyp2e1, Gc, Ctss, Sult2a1, Oaf, HSD3B, Cmbl, Plaat3, Cpb2, Desi2, Gjd2,
Cdo1, Hsd3b7, Zfp36l1, Kcna2, Tm4sf4, Psmg1, Cd36, Prodh1, Abat, LOC120102456, Acadvl, Bcas2, Dus1l, Acox1, Cfap20, Snx3, Slc22a18, Serpina3c, Klkb1, Swi5, Abhd2, Stard7, Dnase1l3, Ldhal1, Kynu,
Cxcl12, Carhsp1, Nudt4, Slc37a4, Serpina3n, Gpha2, As3mt, Kif2c, Rpl10, Atp5mc3, Ehhadh, LOC685548, Clu, Phb2, Mrfap1, C1qb, Tmem176a, Mdh2, Pemt, Prodh2, Aadac, Upb1, Hspa8, Kmo, Sult1e1,
A2m, Ldha, Tfrc, Tmed2, Tst, Serpind1, Snw1, Psmb9, Cmpk1, Tmed7, Pecr, Rab29, Aspg, Fgb, Ppp1r3c, Sert1, Prelid1, Pnp, Echdc2, Vtn, Lipc, Sds, Polg2, Adora3, RT1-DMb,
Hrg, Tram1, Plpp3, Gckr, Ivd, Mrps33, Map2k5, Mat1a, Hsd17b6, Nr1h3, Gck, Slc39a8, Apoc1, Cdc50a, Lrp1, Ppa1, Agl, Grhpr, Alcam, Tm9sf2, Serping1, Sdhb, Eif5, Rnase4, Glul,
Pck1, Pah, Rbp1, Scp2, Srd5a1, Hal, Rcbtb2, Rarres2, Adh1c, Slc66a2, Cxxc5, Fbp1, C2, Rdh16, C1s, Masp2, Adprs, Ca3, Rida, Bpnt1, Wdr83os, Tat, Pigr, Klf9, C4bpb,
Aifm1, Ftcd, Acadm, Msrb1, Ammecr1l, Pccb, Mgat4b, Tpt1, Pkdcc, Socs2, Lias, Cpt1a, Psmb4, Serp1, Pdia5, Adi1, Csde1, Plac8, Prph, Ddc, Dgat2, Slc38a3, Ccdc47, Hnrnpm, Crot,
Sumo3, Lcat, Stac3, Amfr, Avpr1a, Pdia3, Csrp1, Nlgn2, Etfb, Ccl6, Bcap31, Dhtkd1, Serpina3m, Smpd1, Pon2, Sqor, Ephx2, Nrep, Usp38, Akr1c14, Abcc6, Mrps23, RGD1309362, Pitpnb, Selenof,
Tyrobp, LOC120101643, Pts, Itih3, Ang, Hacd2, Esd, Slc25a30, Tbca, Tacr1, Insig2, Bach1, Agxt2, Scn4a, C3, Ssr3, Rpp14, Tspan31, Hoga1, Plbd2, LOC679725, Napa, Slc10a1, Puf60, Slpi,
Dynlt3, RT1-Da, Atp5f1a, Nfe2l2, Asic3, Aadat, Sult1a1, Acsl4, Rpl12, Aldh6a1, Tmub1, Mxd4, Uqcrh, Pmpca, Gnb1, Slc25a25, Hnrnpk, Enpp3, Otc, Cth, Sccpdh, Ankrd13c, Cand1, Tars1, Lamtor2,
Htra1, Pxmp2, Azgp1, Mtarc1, Zc3h15-ps3, Apoa5, Gne, Glyatl2, Cd74, Mpp1, Hhex, Rrp7a, Tcp1, Igfbp3, Fetub, Banf1, Pttg1ip, Serpina11, Isca2, Rnf10, Mfsd2a, G6pc1, Aldh3a2, F10, Myo1b,
Gldc, Gnmt, Cyp4f6, Hp, Hao2, Pnrc2, C5l1, Baat, Cyp7a1, Plk2, Irf2bpl, Ahcy, LOC100910973, Fmo3, Dio1
